Silenced gene: EIF2B1
Species: Homo sapiens
Database: CM4AI KOLF21J CRISPRi Gene Perturbation Atlas, Harmonizome

Up-regulated genes (309):
KIF1B ACSS1 CBLN1 ZNF491 RFX8 LOC102723564 PAK1IP1 WNT3A JSRP1 TCAP AZI2 ABCB1 SIRT4 RGPD5 ZWILCH C16orf86 GCK CEBPD DISP2 TRIM17 FES TXK ACP7 ERBB2 SMOC1
TMEM233 RELN KCNJ15 ERAP2 CAPN3 EFCAB9 MROH8 HLA-DRA FCRLB B3GNT4 ESF1 ZNF816 TENT5D CASP2 CHST1 MUTYH GDPGP1 ZNF546 ELMOD1 LMO1 ISG20 DNAJB2 CFAP46 IGSF10 OXT
PCDHB5 TSSK6 TCEAL2 MYO18B UBE2E1 DCLRE1B CBX4 FABP12 TMEM184A GLRA3 RPS6KL1 FUT3 ADAMTS13 MCC RIN3 RNF128 HSD11B1 ZC3H12B EMC4 FAM86B1 TPPP ALPK2 PLEKHG4 FAM184B IRX1
PPP1R3C SMIM18 ANAPC7 HSPD1 CAPN11 SAXO4 HHEX TMEM191B WWC3 SOAT1 CPTP ZFAND1 SLC39A7 WDR49 IFIT5 GLYR1 SLC2A6 IFT70B SYT5 GLDN ADGRD2 SMIM1 KREMEN2 TEX11 AARD
RAB32 MATN4 TRPC7 CCDC73 FAM209A CYP2C19 ATP6V0D2 MLIP HRH3 DLL4 OR2A1 OXCT2 WDR81 GLYCTK NCDN B4GALNT2 DEGS2 SLC9C2 DHRS12 CLDN19 ZCWPW1 SHLD2 SCX ZFP3 SYNM
PRCD TEX30 MEIKIN KCNE4 APOBEC3B FLNC VWA5B1 TTC29 FHIT CCDC163 OXER1 GPR22 LTB4R CFAP61 NFAM1 TTN FBXL22 PCDHB4 GPR135 VILL ITGA4 SLC22A1 INPP1 RPA4 PTX3
WFDC3 GDNF SLC22A11 TMEM236 MLLT6 CCNP NOTCH4 LY6K HRCT1 C20orf144 IL36G ZNF600 SLC45A3 CDK5RAP2 SNX22 ZNF34 B3GNT6 DCLK1 ANXA9 AADACL3 APOL1 DNAH10 ZNF572 NRG3 KCNJ9
TRMT6 CRABP1 ARMC3 SCAI SHISA9 KAT6A FAT2 DCST1 GABRA2 GSTM3 GPR156 ZFYVE19 IGSF8 SPMIP6 PROX1 ULK2 LGALS7B IGFBP7 SEMA3C CFAP54 SGCG SSUH2 DHX58 RBM19 KIAA0232
CLCN6 COX7B2 SIGLEC15 CASP10 CDCP2 GNG3 ATP2C2 ZNF225 ACTL10 GPX2 GFRA2 EPHX1 PANK1 BTC ARHGAP20 COMMD3 XKR5 ITPRID1 BCO2 MISP SPR OR2A12 BLNK VOPP1 ALAD
TLCD2 SPATA4 ASMT CHRNB3 TNNC2 LZTFL1 EIF1AD HMX2 HSPA13 MFHAS1 IL10RA GAB3 GRK7 MAP3K19 TUBB8 NECAB2 NLRP3 ZNF233 ZPBP INTS1 ANKFY1 DLX3 TSKS KLHL34 SLC22A24
ADPRHL1 FSCN3 HTR3A TOB1 PTH2R COL7A1 CHRNA10 MS4A12 PRL APOBEC4 EIF4E C11orf52 GRIN2C PPP1R37 UBE2L5 ZNF544 HSFX3 ASPG NANOG CEP19 EBF1 CHRND SEMA5A PLXNA4 KLRK1
SAXO5 LRRK1 GPR150 DCP2 H4C13 RIPOR1 CFAP418 FOSL2 CSF1 C4orf33 TNS2 TP63 ANKRD42 UBE2R2 TMEM255B SIAH3 WNT9B FBLN5 LCP2 ADRB2 FLACC1 SMCO2 TERB1 TMEM221 FPR1
BTNL9 ARL13A RPL13A CD96 RPE65 CFAP52 LSM1 CLEC4C PPP1R36
